# FLT1_knockdown_111_GSE27869

Organism: Homo sapiens
Source: Enrichr library Kinase Perturbations from GEO
Set type: genes differentially expressed after knockdown, knockout, mutation or overexpression of the named gene
Resource: http://www.ncbi.nlm.nih.gov/geo/

Up-regulated or higher (300):
AAK1, ABL2, ADRA1B, AKAP17A, ALG13, ALG5, ALG9, AMD1, ANGPTL2, ANKHD1, ANXA2, AOPEP, AQP7, ARFGAP2, ARFGAP3, ARID3A, ARL3, ARMCX3, ATOH8, ATP5MC3, ATP5PO, ATXN7L3, AURKAIP1, AVEN, BAG4,
BARD1, BAX, BCAR3, BCAS2, BGLAP, BICRA, BMP2K, BRD10, BRD8, BRD9, BRF2, BUD31, C2CD2, CABS1, CALM2, CAMTA2, CD81, CDC37, CDK5, CDYL, CGN, CHID1, CIAPIN1, CNNM3, COASY,
COG3, COPZ2, COQ10A, CRADD, CREBBP, CREM, CSNK1A1, CSNK2A2, CTDSP2, CTSL, CUEDC2, CUTA, CXorf38, CYP11B2, DCAF13, DDX39B, DDX41, DDX54, DEFB126, DHX35, DIABLO, DLAT, DMAC2, DMAP1, DMWD,
DNAJC3, DUSP11, DYRK1A, EARS2, EBAG9, EDNRB, EGF, EIF2B4, EIF4ENIF1, EIF4H, EPC1, ETV5, EXOC4, FAM133B, FAM168B, FASTKD1, FASTKD5, FBXL7, FBXO5, FERMT3, GAPVD1, GARRE1, GATA1, GCM2, GIGYF2,
GON7, GOT1, GPANK1, GPT2, GRAMD2A, GSTT1, GTF2F2, HERC1, HEXIM1, HGS, HMGXB4, HNRNPA3, HSD17B10, HSF2, HSPA8, HUS1, IFI27L2, IFRD1, IFT46, IL6, ILKAP, IP6K2, IRAK1, ITM2B, KAT8,
KBTBD2, KDM5C, KGD4, KIAA1328, KNL1, KRT36, LANCL2, LARS2, LGALSL, LIN28A, LINC00938, LOC101927181, LOC283788, LRRC3B, LRRK1, MAP3K12, MAP3K8, MARVELD1, MED7, METTL17, METTL4, MGAT2, MLEC, MLST8, MORC2,
MRPL21, MRPL22, MRPL9, MRPS10, MTCH1, MUS81, NAA80, NAE1, NAT9, NBR1, NCOR1, NDST1, NDUFA12, NDUFA2, NDUFB2, NDUFS2, NDUFS7, NFIL3, NKAPD1, NLGN1, NPIPA1, NR1D2, NR1H2, NSL1, NSMF,
NUP54, NXPH3, OIP5-AS1, OPN1SW, PALB2, PALS1, PARL, PDIA3, PDIA6, PEBP1, PEX13, PEX5, PGAP1, PHACTR4, PIK3C2A, PLCD3, PLEKHO2, PMM1, POLG, PPP1R14B, PQBP1, PRR5, PSMC4, PSMD11, PTK7,
PTOV1, PUF60, PYURF, RARS2, RAX2, REEP4, RHEB, RHPN2, RITA1, RMDN3, RMI1, RPL22, RPL39, RPL8, RPS12, RPS13, RPS14, RPS24, RSRC1, RTBDN, RUFY2, SAP18, SCAF11, SCAND2P, SDF4,
SDHA, SERAC1, SERPINE1, SH2D6, SIK2, SKP1, SLC12A6, SLC16A5, SLC22A12, SLC4A1AP, SLC67A1, SLU7, SMAP1, SMG5, SMOC1, SNRPA1, SNRPB2, SNX27, SOD1, SRP19, SSR1, ST13, STEEP1, STUB1, SUMO1,
SYP, SYPL1, TBL1X, TCF7, TEFM, TFAP2A-AS1, TICAM1, TIMP2, TMCO4, TMEM127, TMEM131, TMEM248, TMEM45B, TMEM50A, TNFRSF4, TNPO1, TOGARAM1, TOMM40, TPT1, TRAPPC2, TRIP4, TSPAN3, TTC1, TXNDC11, UBA5,
UBE2K, UBE2L3, UNC50, UQCRC1, UTP11, UTP15, UTP4, UVRAG, UXS1, VAPA, VCP, VPS41, VTN, WWC2, WWP1, XPNPEP3, YWHAQ, ZBTB34, ZBTB48, ZC3H7B, ZFAND5, ZFYVE26, ZNF44, ZNF502, ZNF567

Down-regulated or lower (300):
ACP6, USP37, FBXL9P, EIF3E, RAPGEF3, FYCO1, TRIM32, CSRP2, ALDH9A1, CRISPLD1, MTRF1, PSPC1, CA11, TEP1, TSR2, BAG5, WDR37, CACNB1, MAN2B2, BAG1, IMPDH1, STK11IP, COQ10B, BMF, SLC31A2,
TMEM237, MAP2, LSG1, CLPB, TMEM161B, FBH1, MICA, PRKRA, HEG1, HNRNPH3, SCARF1, LYSMD1, APPL2, DHX40, GSDME, CYB5R2, COIL, MRPL51, PARK7, CKS2, UBE2D2, VPS26A, LMNA, APMAP, POLR2M,
CBX3, TNFRSF21, CHMP2A, BKGD, SENP5, CSRNP2, ACP2, PRKAR2A, FAM135B, PRDX6, KLHL36, TTC8, NAGPA, TMEM263, WDR5, RNF17, FBXO22, POLR2G, UMPS, PCLO, PHC2, GNPDA2, HPRT1, IGF2BP1, MLH1,
PHC3, LPCAT2, AGK, MCAM, FH, FAM50B, NAA60, UROD, POMP, SPRING1, PIGB, RNASE3, ZNF83, TMEM186, MAN2C1, TPGS2, FOXC2, TPRKB, ATOSB, DKK3, TEX261, ATP6V1E1, ATRAID, CHIT1, ORAI2,
TMOD3, WDR26, UBE2J1, LINC00526, PFN2, TBCK, MTHFD2, CHCHD2, SMDT1, LYSET, RPS27, USP3, CHPF2, SMG9, IGHMBP2, GDE1, TXNIP, RHOBTB1, SLC35H1, PHKA1, EEF1E1, CNOT4, ME3, ADAM9, LINC00673,
LSM7, CLN5, TUSC2, HP1BP3, SERINC3, RNPS1, PDYN, RNASE4, NDUFAB1, BRI3, PARVG, WHR1, ZNF2, PFDN1, PNO1, ECHDC1, PLXNA4, NIPAL3, ATG5, HTRA1, ZBTB47, CISH, NEUROG1, ESYT2, PTPRA,
DHRS7, CASTOR1, SLC2A5, NCOA4, WDR13, RBMS2, USP46, SH2B3, ARPC5L, HNRNPL, DPH5, STXBP1, RSF1, HDGFL3, TMEM14A, BTN3A1, RPS3, KYAT1, TMEM204, SLC25A12, LDHA, CCDC88C, CHRNA3, THUMPD3-AS1, PAIP2,
OPHN1, KPTN, PSMB2, KAT7, PDZD11, CDK19, FARSB, SPTLC1, DYRK4, ARMC10, TMEM50B, ELK1, CDC50A, CD63, DGLUCY, TNIP1, CCNI, TGM1, PDLIM4, FIG4, TNRC6C, JAGN1, POLR3GL, TBC1D14, SS18L1,
TTC17, FGF11, TM7SF3, ELL3, ATP6V1G1, PLA2G12A, PDK1, NBAS, DHRS4, SOX3, RMND1, SLC25A40, SNN, GLT8D1, ITGB1BP1, NPC2, GTPBP4, MACROH2A1, KRTCAP2, MAPK1IP1L, GJA4, TRAF3IP2, KRABD4, H19, GABPB1,
CFHR5, PSMB1, PSMA1, LTBP1, PCK2, DLG5, DNTTIP1, DCTD, CEBPG, GNB5, MICB, TRAPPC11, MUC6, FPGS, LSMEM1, CD200, RBM15B, DDX6, XRCC1, KIFBP, CTSG, MTDH, CCT7, AGAP1, INPP1,
MRPS31, MTFR1, KDELR2, DNMT3L, PABPN1, RTN3, ACTR8, ZDHHC18, DYNLRB1, DPP3, RAB30, RXYLT1, RAB22A, TYW2, CD276, KATNBL1, ZBTB20, MBD2, GLUL, INSIG2, NUP42, ADAM12, SAMD14, INTS12, SDHAF2,
OR10C1, TOM1, LDB1, XPC, RAB11B, GNPAT, BPNT2, PSMA5, CYSTM1, RPL6, FLT1, DLG3, RPLP2, ACTR10, MTX2, THBS2, ARL6IP4, SF3B1, MIOX, DAPK1, AMMECR1L, ZSCAN5A, ZNF202, THUMPD2, TSC22D1

Study: GSE27869
